Organism: Homo sapiens
Source: Harmonizome dataset CM4AI KOLF21J CRISPRi Gene Perturbation Atlas
Set type: gene perturbation
Association: gene-gene perturbation associations by differential expression of gene A following perturbation of gene B
Measurement: gene expression by RNA-seq

Increased expression (249):
IGFL3, CACNA1I, ARHGAP36, CD300A, SULT1A2, LILRB3, SIGLEC1, ASB18, PTGFR, PTGER4, LCN10, DUSP10, APLN, SLC25A41, KLRK1, SPINK4, NXPH4, NXPH3, AKR1C2, TRIM15, DCAF4L1, CELA3B, PNMA5, AZGP1, SERPINF2,
CRIP1, CFAP53, NWD2, UPP2, CLCF1, GPR78, GRM6, IRX3, IRX5, GPD1, LOXL4, HES2, ITIH4, ATG4A, DPPA3, CCDC38, RIMBP3C, LRRIQ4, S100A1, HIPK4, GNRHR, BMP5, LGALS4, TMC3, SOX30,
FAM167B, CATSPERH, MYH6, POTEB2, STX11, FMO2, TMPRSS6, ZNF441, ARMCX5-GPRASP2, UGT2B4, WDR93, GTSF1, CCER2, YIPF7, YPEL4, OR9H1, H4C12, CCDC197, H2BC3, FLACC1, JAML, LOC112694756, STYXL2, SPATS1, RAG2,
SASH3, ATP2B3, PLCXD3, TAS2R30, FPR1, ANGPT4, CATSPERT, FER1L6, GPR75, PLEKHG7, PDE6C, RASL10A, HHEX, IL12RB1, PCDHA6, CDK5R2, MIP, MYH13, TLR2, C3orf80, AMBP, TNFRSF19, ZBTB16, MAGEB1, DMP1,
SLC6A3, SHISA3, PMP2, CALHM2, TMEM204, SPATA4, TREH, CBX8, ENTPD2, P2RY13, TEX19, SSC5D, TEX11, FAHD2B, HPD, GOLGA6A, ABCG8, DNAJB13, RNF112, GPR18, GPR12, S100A14, CLRN1, CTAGE4, ANKRD65,
TIGD3, FAM163A, ZGLP1, NT5DC4, SMIM17, CITED1, SERPINB4, CASQ1, LAMB4, MEPE, WNT4, PLA2G5, SLC17A7, GJC2, BTG4, CCDC175, SLA, HMGB4, FCRLB, GDPD3, DLX3, NT5C1B, GPR68, GPR62, ATP10B,
HPGDS, TMPPE, MYH7B, PFN4, OR56A1, BANK1, AZIN2, CD86, SULT1C4, ALOX15B, APOL5, KCNJ11, ADIRF, LST1, ROM1, GPBAR1, CACNA2D4, FGF16, ACKR2, AMDHD1, FRMPD1, C10orf90, PLA2G4E, SYTL5, PRSS50,
TMIGD3, CXCL5, TMEM200C, C2orf81, CHRM2, FZD8, MARVELD3, CMTR2, KLC3, PDF, RBM4B, FA2H, LRG1, ATP6V0A4, DYNC2LI1, HPS1, IGFBP6, MEX3A, HNRNPA3, ARTN, MLLT6, LIPH, SMIM31, C3orf49, AGER,
OLFML2B, CELF1, TNS1, GDF11, TICAM2, PHLDB1, MROH6, RAD9B, TRPM7, TRMT1, TXNDC16, CLCN3, ASL, PHTF2, NOP2, AKIRIN2, TTI1, SAT1, MRPL21, DGKE, MYL6B, SNX31, KIDINS220, CERK, MTMR12,
TPCN2, HINT2, ANO6, NMRK1, AQR, PIGO, MME, REPIN1, TTC23, TMEM63A, MRPL33, LETM1, ARHGAP39, AGAP1, ZNF565, LAT2, NCOA2, FKBP2, TMEM170A, PGM1, ABCC4, CENPI, ATP6V1C1, CEP15

Decreased expression (119):
PSTPIP2, GNE, GOLGA3, CBR3, TUBB4A, HPCA, CCDC81, CBLN1, CD40, FTCD, KCTD11, MST1, PDE1C, FAM186B, ZNF784, CTDSP1, HSPB2, RBP2, FSD2, VSTM2L, GNAT2, TRPC6, KHNYN, IDUA, EGFL6,
HBEGF, PANO1, RASGRF1, FAM86B2, TNNC1, DENND2D, CER1, ERVV-2, SLC25A35, CYP2C8, ARHGEF37, ABCB5, TAPBPL, LIME1, GPR87, CD52, ADRA2B, JHY, HTR1E, CRHR2, C11orf68, ZNF697, TMC4, PEX11A, CPNE1,
FBXO6, CABYR, CARD8, C1orf94, MUTYH, YME1L1, PPP6R1, SLC39A10, CRISPLD2, FRY, GNB1L, VPS13B, NAALADL1, LZTR1, LIN37, MYO1E, CDCA2, FMNL3, MNT, KREMEN2, BCORL1, POU3F4, PLA2G3, TM9SF4, CBARP,
LPCAT3, PUS10, RASSF7, WASF2, DEDD2, P2RY1, ZNF283, ADGRB3, MAP3K3, ERP44, MRPS26, RMI1, KRTCAP3, CHMP3, NRG2, GAS7, CLPSL2, ATP8A1, GTF2H5, SRRM3, GFOD1, FAAP100, CLVS2, AAAS, CABP1,
FBN1, DDX27, C3orf62, NANOGP8, CFAP91, ZNG1C, PRLR, MAML2, ABTB3, ZFP36L2, CUL2, PRKACB, WDR48, SUZ12, HEATR6, USP5, TMEM145, CDK13, SEC23IP

Gene list: PNN
pinin, desmosome associated protein.  (NCBI Entrez Gene Database, 5411)
